# Tylosin-Tartrate

Organism: Homo sapiens
Source: Enrichr library LINCS L1000 Chem Pert Consensus Sigs
Set type: genes differentially expressed after treatment with a drug or compound
Resource: https://maayanlab.cloud/sigcom-lincs/#/Download

Up-regulated or higher (249):
SCGB2A1, BEX3, AKR1C1, MFAP5, BASP1, TKT, SLPI, SPAG16, CHMP2A, SEC14L1, FGFR3, HMGB1, DLD, MFGE8, FCER1A, TENM1, THY1, ID1, CKB, HOPX, CLIC3, PCDH9, OXTR, ABLIM1, HSD17B11,
IPO13, TIMM22, NKX2-1, EFHD1, RPS4Y1, HNRNPAB, CKAP4, SPA17, BHLHE41, INPP4B, ADORA2B, FABP1, PBX1, DEXI, ASCL1, MARCKS, ISYNA1, ZNF185, KPNA6, KCNJ16, CX3CR1, PCSK1N, EHD2, EMX2, PRMT1,
MSLN, ADARB1, MXRA8, TFPI2, BEX1, CRY1, SYT1, PALLD, GSTM3, FARP1, EIF5A, ENC1, HTRA1, SULF1, IPO5, LMO3, CILP, PUS7, PIK3C2B, CEBPB, PNMA8A, EMP2, ALPK3, KCNN3, DNAJB6,
MYB, MLLT3, NCAPG2, NOX1, VTCN1, NDUFAF3, PKP4, NYNRIN, TLN1, COL4A5, NUP85, SORBS3, NINL, CNN3, CCT5, CYCS, CXCL14, CLIP4, TIMP3, TNFRSF17, TACC1, SLC2A10, RREB1, GRAMD2B, BRD4,
LITAF, RUFY1, BCHE, IGFBP1, CIAO3, ADAT1, CHIC2, DIPK1A, SREBF1, PDGFRA, KRT7, NQO2, CPVL, SATB2, RGS16, CDH2, COL5A1, NXN, SNAI2, BGN, CHST7, ZBTB38, PTPRZ1, KCTD14, KDM5D,
NOTCH2NLA, MAGEA6, TLE2, ASRGL1, NID2, S100P, EFNB2, GPRC5B, CELSR2, FADS2, EPHX1, MFAP2, NOTCH3, DDX21, PLSCR3, TNFRSF21, ADGRF5, MYH10, ITM2A, SPRY1, MEIS1, PRPF8, HIP1, NBPF10, ARMCX2,
NPIPB3, CPM, EMP3, PLTP, ITGB1BP1, CDA, FJX1, SLC7A1, CPE, LARS2, SSBP2, EIF1AY, SMARCA1, PSAT1, VIM, UCHL1, TSPYL5, RAB31, NEDD9, MS4A12, CDKN1B, ZIC1, GSTP1, SDC1, ID4,
DNAJA3, AKR1B10, SPART, NAV3, PERP, CASP10, METRN, ZFP36L2, NRCAM, ZSCAN18, USP7, CFI, TLE1, PLAT, TMEM147, SYNJ2, ST6GALNAC2, GPX3, AEBP1, CYP24A1, PTP4A1, AQP3, SHMT1, FADS1, EIF5B,
TRIM44, KLHDC10, IGF2BP3, IRS1, RXRA, AKR1C3, CLCA1, PLEKHM1, AKR1B1, SPARC, PCK1, AGAP1, RGS5, TLR4, MRTFB, CRABP1, DSP, POSTN, COG5, NME4, PDE9A, OLFM1, CCL20, EDNRB, CHD7,
OPN3, DNAAF5, FLI1, SPINK2, SALL2, LYRM4, ABCC1, SERPING1, TNPO2, COLEC12, TCEAL9, IQCK, P3H2, FOXG1, UPK1B, PCDH17, PTPRD, MAGEA3, NPY1R, AHNAK, BBOX1, CHST12, TWIST1, TAX1BP1

Down-regulated or lower (240):
ABHD5, AIM2, ALAS2, ALDH1A3, ALOX5, AMACR, ANPEP, AP2M1, ARG2, ATG3, ATP1B3, ATP8A1, BANK1, BCL6, BIK, BIRC3, BLNK, C2CD5, CAVIN3, CCNG2, CCNI, CD36, CD37, CD48, CD53,
CD86, CD9, CD93, CDKN2C, CENPU, CEP57, CFD, CLEC5A, COQ8A, CPA3, CRISP3, CRYBG1, CST7, CSTA, CXCL10, CXCL13, CXCL8, CYB5A, DBI, DCAF6, DCK, DENND1B, DES, DHRS7, DIP2C,
DMBT1, DPP4, DPYSL2, DUSP5, DYNLT3, DYRK3, ECM2, EIF5, ENPP2, ETNK1, FAM13A, FCER1G, FGF13, FGFR1, FLNA, FLT3, FOSB, GALNT3, GATM, GCHFR, GDF15, GOLM1, GREM1, GYG1, HERC5,
HERC6, HMBOX1, HMGB2, HNRNPH1, HNRNPH3, HOXC6, HS3ST1, HSD11B1, HSPA8, IFI27, IFI30, IFI44, IFI44L, IFI6, IFIT1, IKZF1, IL10RA, IL1RN, IRF7, IRF8, ISG15, ITPR1, IVNS1ABP, KAT2B, KDM6A,
KIF20A, KLK3, LAP3, LCP1, LMO4, LPAR6, LSM5, LTF, LY86, LYST, LYZ, MARCKSL1, MB, MME, MMP9, MNDA, MPC2, MPO, MPP1, MS4A1, MT1G, MT2A, MX1, MYBPC1, MYD88,
MYL1, NELL2, NKG7, NKX3-1, NLRP2, NMNAT2, NMRK1, NR5A2, NRIP3, NUDT9, NUP54, NUPR1, NUSAP1, OAT, OAZ1, OSBPL8, PAGE4, PAN2, PAX5, PBLD, PCF11, PCLAF, PCNA, PCP4, PCTP,
PDGFC, PEX11A, PFKL, PHLDA1, PPARG, PPIB, PPP1R15A, PPP3CA, PRC1, PRKCB, PRKCH, PRPH, PSMB8, PTGES, QSOX1, RAB17, RAB29, RAD23B, RAP2C, RBBP7, RBM47, RCBTB2, REG1A, REG3A, RGS1,
RGS13, RIN2, RNF11, RNF128, RNF167, RPS6KA5, RTN1, S100A10, SCP2, SELL, SERHL2, SERPINI1, SH3YL1, SIM2, SIRT3, SLC1A1, SLC22A4, SLC25A36, SLC2A5, SLC30A1, SLC33A1, SLC35E3, SLC6A8, SLN, SMPDL3A,
SMURF2, SNRPB, SORL1, SOX9, SPIB, SPINT1, SPON2, SPP1, SRD5A1, SRGN, ST13, STEAP3, SUPV3L1, SYBU, TARP, TBC1D8, TBC1D9, TCL1A, TFRC, TMEM87A, TMPRSS2, TMX4, TNC, TPSAB1, TPSB2,
TRIM14, TRIM22, TSC22D1, TTN, TYMS, USP18, VAMP8, VAT1, VPS13C, VPS26A, WASHC4, YBX3, ZFP36L1, ZNF586, ZWINT
